# BRD-U29336476_-666_HEPG2_6.0_h_10.0_um

Organism: Homo sapiens
Source: Harmonizome dataset LINCS L1000 CMAP Signatures of Differentially Expressed Genes for Small Molecules
Set type: small molecule perturbation
Association: gene-small molecule associations by differential expression of gene following small molecule perturbation
Measurement: gene expression by L1000 assay

Increased expression (65):
- 1060P11.3
- ACLY (ATP citrate lyase)
- ADA2 (adenosine deaminase 2)
- ADD3 (adducin 3)
- ASPN (asporin)
- BSG (basigin (Ok blood group))
- CA2 (carbonic anhydrase 2)
- CAB39 (calcium binding protein 39)
- CALM1 (calmodulin 1)
- CLC (Charcot-Leyden crystal galectin)
- CLCA2 (chloride channel accessory 2)
- CNTNAP2 (contactin associated protein 2)
- CPB1 (carboxypeptidase B1)
- CPE (carboxypeptidase E)
- CTSK (cathepsin K)
- CYCS (cytochrome c, somatic)
- CYP51A1 (cytochrome P450 family 51 subfamily A member 1)
- DEFB1 (defensin beta 1)
- DHCR24 (24-dehydrocholesterol reductase)
- DHCR7 (7-dehydrocholesterol reductase)
- DNAJB6 (DnaJ heat shock protein family (Hsp40) member B6)
- DNAJB9 (DnaJ heat shock protein family (Hsp40) member B9)
- EBP (EBP cholestenol delta-isomerase)
- EPHX1 (epoxide hydrolase 1)
- FAM117A (family with sequence similarity 117 member A)
- FDFT1 (farnesyl-diphosphate farnesyltransferase 1)
- G6PD (glucose-6-phosphate dehydrogenase)
- H2AC25 (H2A clustered histone 25)
- H2BC12 (H2B clustered histone 12)
- H2BC12L (H2B clustered histone 12 like)
- H2BC5 (H2B clustered histone 5)
- HERPUD1 (homocysteine inducible ER protein with ubiquitin like domain 1)
- HMGCR (3-hydroxy-3-methylglutaryl-CoA reductase)
- HMGCS1 (3-hydroxy-3-methylglutaryl-CoA synthase 1)
- HSPA4L (heat shock protein family A (Hsp70) member 4 like)
- IDI1 (isopentenyl-diphosphate delta isomerase 1)
- IDS (iduronate 2-sulfatase)
- IFI44L (interferon induced protein 44 like)
- ITM2C (integral membrane protein 2C)
- KRT6A (keratin 6A)
- LAMP1 (lysosome associated membrane protein 1)
- LAMP2 (lysosome associated membrane protein 2)
- LAMP3 (lysosome associated membrane protein 3)
- MAFB (MAF bZIP transcription factor B)
- ME1 (malic enzyme 1)
- MSMO1 (methylsterol monooxygenase 1)
- MTSS1 (MTSS I-BAR domain containing 1)
- PAPSS1 (3'-phosphoadenosine 5'-phosphosulfate synthase 1)
- PLAT (plasminogen activator, tissue type)
- PRKAR2B (protein kinase cAMP-dependent type II regulatory subunit beta)
- PSAP (prosaposin)
- RAB11FIP1 (RAB11 family interacting protein 1)
- S100A7 (S100 calcium binding protein A7)
- SC5D (sterol-C5-desaturase)
- SCD (stearoyl-CoA desaturase)
- SLC26A3 (solute carrier family 26 member 3)
- SPTAN1 (spectrin alpha, non-erythrocytic 1)
- STXBP1 (syntaxin binding protein 1)
- TMED2 (transmembrane p24 trafficking protein 2)
- TPD52 (tumor protein D52)
- TSPAN3 (tetraspanin 3)
- TUBB2A (tubulin beta 2A class IIa)
- WLS (Wnt ligand secretion mediator)
- ZCCHC14 (zinc finger CCHC-type containing 14)
- ZDHHC11 (zDHHC palmitoyltransferase 11)

Decreased expression (36):
- ACTG2 (actin gamma 2, smooth muscle)
- ADIRF (adipogenesis regulatory factor)
- AKR1C1 (aldo-keto reductase family 1 member C1)
- AKR1C2 (aldo-keto reductase family 1 member C2)
- BZW2 (basic leucine zipper and W2 domains 2)
- CALB1 (calbindin 1)
- CFD (complement factor D)
- CFLAR (CASP8 and FADD like apoptosis regulator)
- COL6A3 (collagen type VI alpha 3 chain)
- CRYAB (crystallin alpha B)
- CXCL14 (C-X-C motif chemokine ligand 14)
- DKK1 (dickkopf Wnt signaling pathway inhibitor 1)
- FXYD5 (FXYD domain containing ion transport regulator 5)
- GPX2 (glutathione peroxidase 2)
- HBB (hemoglobin subunit beta)
- HGD (homogentisate 1,2-dioxygenase)
- ID1 (inhibitor of DNA binding 1)
- IER3 (immediate early response 3)
- IFRD2 (interferon related developmental regulator 2)
- KANK1 (KN motif and ankyrin repeat domains 1)
- KRT23 (keratin 23)
- LXN (latexin)
- MET (MET proto-oncogene, receptor tyrosine kinase)
- MMP7 (matrix metallopeptidase 7)
- PAX8 (paired box 8)
- POLE2 (DNA polymerase epsilon 2, accessory subunit)
- PPP2R3C (protein phosphatase 2 regulatory subunit B''gamma)
- S100P (S100 calcium binding protein P)
- SLC16A3 (solute carrier family 16 member 3)
- SNRPE (small nuclear ribonucleoprotein polypeptide E)
- SORBS3 (sorbin and SH3 domain containing 3)
- SRC (SRC proto-oncogene, non-receptor tyrosine kinase)
- TGFBI (transforming growth factor beta induced)
- TGFBR2 (transforming growth factor beta receptor 2)
- TLE2 (TLE family member 2, transcriptional corepressor)
- YWHAE (tyrosine 3-monooxygenase/tryptophan 5-monooxygenase activation protein epsilon)
